Organism: Homo sapiens
Source: Enrichr library LINCS L1000 Chem Pert
Set type: genes differentially expressed after treatment with a drug or compound
Resource: https://clue.io/

Up-regulated or higher (44):
ACSF2, ADCY2, ADH5, AKR1B1, AKT1, ALOX5AP, APEH, ATG9A, ATXN2L, BCR, CCDC25, CCHCR1, CCL18, CDC14A, CDC40, CDKN2D, CEP76, CFH, CPD, CREB3L1, DCAF11, DIPK2B, DLEC1, DNAI2, DNASE1L1,
FLJ42627, GHR, GRN, HEBP1, HLF, HLTF, HNRNPAB, HTR5A, IDS, IFT122, JPT2, KBTBD2, NALF2, NKAPD1, NR3C1, PCLAF, RAB11B, SMYD3, TCP11L1

Down-regulated or lower (7):
- CCKBR (cholecystokinin B receptor)
- COLQ (collagen like tail subunit of asymmetric acetylcholinesterase)
- CPNE6 (copine 6)
- CRISP3 (cysteine rich secretory protein 3)
- DR1 (down-regulator of transcription 1)
- INHBE (inhibin subunit beta E)
- LPGAT1 (lysophosphatidylglycerol acyltransferase 1)

Gene list: CPC008 PC3 24H-BRD-K42021584-10.0
